Organism: Homo sapiens
Source: Harmonizome dataset RummaGEO Gene Perturbation Signatures
Set type: gene perturbation
Association: gene-gene perturbation associations by differential expression of genes across RNA-seq samples from NCBI GEO
Measurement: gene expression by RNA-seq

Decreased expression (45):
CDCA8 STXBP1 PLEKHB2 RYK TLR9 UBE2T KATNAL1 KIF3B PA2G4 MTPN DUSP18 MYBL2 SOAT1 DOP1B BLTP2 CIMAP2 ACSS2 LRRC49 TMEM209 DRD2 TPX2 ALKBH5 FAM20B VAMP3 UBE2C
H2AZ2 EZH2 E2F8 ADAM19 IWS1 TPGS2 SPC25 RAB39B DPF1 CLPX MAPK1 SLF1 SMIM13 OCRL E2F1 PIMREG EBLN1 LMTK2 GOLM1 LSM11

Gene set: GSE77260_0_v_2_e2f1_human
knockdown sictrl mesenchymal stem cells agasga sga umbilical cord wharton' jelly vs knockdown sie2f1 mesenchymal stem cells agasga umbilical cord wharton' jelly (RummaGEO, )
Study: GSE77260
Link: https://rummageo.com/term-search?q=GSE77260
